Set: BRD-K52911425_GDC-0941_LNCAP_24_h_1.11_um
Species: Homo sapiens
Database: Harmonizome dataset LINCS L1000 CMAP Signatures of Differentially Expressed Genes for Small Molecules
Set type: small molecule perturbation
Association: gene-small molecule associations by differential expression of gene following small molecule perturbation
Measurement: gene expression by L1000 assay

Increased expression (89):
SH3BGRL, CD9, LRIG1, AMACR, FOLH1, KLK2, STEAP1, FOLR1, PRKD1, IGFBP3, PTPRE, ZMIZ1, IRS2, SLC4A4, RAMP1, TARP, TM7SF2, HBP1, LGALS8, IL1R1, CSGALNACT1, FOXO4, PCP4, CST3, RPL31,
PTGS2, PEX11A, KLK5, ATMIN, EID1, IFITM1, BIK, BNIP3L, SELENOP, BASP1, SERINC5, GOLGA8H, OGT, NOP53, SAT1, LOC100272216, GOLM1, MATN2, STON1, TMEM135, BCAM, PLEKHA5, EFNB2, NSG1, SESN1,
COLEC12, LGALS3BP, PCSK5, TSPYL5, IRS1, PLCB3, MME, SPATA20, RGS5, ABCC4, PLPP1, FOLH1B, ERBB3, MTMR11, GOLGA8B, TPP1, PCMTD2, MERTK, 1060P11.3, PDLIM5, MXI1, IFI27, IDS, PTN, WT1,
SLC16A1, LAMB2, NEAT1, CP, RSRP1, ACP3, HSD17B11, KLK3, GOLGA8A, NDRG1, CHI3L1, ENO2, PDGFD, P4HTM

Decreased expression (189):
ASF1B POLA2 CHEK1 CCNA2 SERPINA3 CENPE UBE2C TACC3 AQP3 NQO1 CDCA3 KIF18B KCNJ16 HMMR RFC4 DKK1 PLK1 ZWINT NCAPG2 ID3 ATAD2 MAD2L1 MYBL1 FANCG ALOX5
STMN1 CENPU NDC80 LMNB2 GINS1 MYOF PCLAF RAD51AP1 SLC1A4 BRCA1 PLK4 VRK1 KIF4A NEMP1 MKI67 DBF4 MYBL2 DLGAP5 RFC5 APOBEC3B MICB CCNB2 H2AX TOP2A GINS4
RRM2 AKR1C2 YWHAH PSMC3IP RRM1 KIF20A CDC45 FOXM1 SLPI CENPF EXOSC8 EIF4EBP1 PRC1 DHFR EPHA3 FGFR3 DDIT4 MELK TSPAN13 EXO1 KRT19 AKR1C1 DDX39A LIG1 TRIP13
EIF5A SMC2 BLM TRBC1 MCM10 H4C3 HOXB7 RAD51 TIMELESS CDCA8 RANBP1 EZH2 JPT1 CDK2 MCM3 MCM5 CENPA MCM4 S100P TIPIN RFWD3 TUBB CEP55 SHCBP1 EBP
PRIM1 ORC6 AURKB KIF11 RNASEH2A TPX2 SNX10 FEN1 POLE2 RACGAP1 FANCI TACSTD2 CDC6 GINS3 CCNE2 LSM4 MCM7 KIF23 DONSON NUSAP1 CSTA ID1 HMGB2 NEIL3 GNE
ZWILCH BUB1 CDKN3 CDT1 NCAPH FABP5 GPRC5A YKT6 IGKC PHGDH ECT2 CDC25B TTK PSAT1 MCM2 TYMS CIT CKS1B DNAJC9 CKS2 SUV39H1 CHEK2 ESPL1 AKR1C3 LMNB1
PBK SMC4 HAT1 NEK2 SPC25 TMPO TK1 SERPINA6 CDK1 GTSE1 NCAPG GATA3 SERPINA1 BIRC5 DTL IGL CDCA4 DEFB1 RFC3 TUBG1 UBE2S COTL1 CDC20 CENPM GARS1
DSCC1 GINS2 RFC2 ASPM KIF15 CDC25A OIP5 HJURP AKR1B10 MCM6 SPAG5 PTTG1 LTF SPDL1
